Organism: Homo sapiens
Source: Enrichr library RNAseq Automatic GEO Signatures Human
Set type: genes differentially expressed between conditions of a GEO RNA-seq study

Up-regulated or higher (250):
TMPO CKAP2L PFN2 TENM2 TRIP13 DTL CGB5 JUN AUTS2 CKAP2 TRABD2A GTF2F2 OSBPL6 PDCD1LG2 CIP2A MASTL DLG1 PEG10 NCAPD3 MGAT5B FRMD4A SPDL1 CDH2 STIL EIF5AL1
TPX2 IQGAP3 TNFRSF10D BNC1 EPHA2 ALCAM ATP1B3 SCUBE3 UBE2C PARD6G FANCI AMPH TLE4 PDE11A RFWD3 CRIP1 CENPL KIF11 FAABTP CPAP MELK WNK4 TAGLN2 PODXL HOXC8
DONSON SHCBP1 RTN4RL1 PLXNA2 HAPLN1 MYBL1 LGR4 VRK1 LOX HJURP CCDC85C FEN1 HOMER2 KIF5B BUB1B KNL1 JCAD POLA2 HOXC4 PICALM CDCA2 EN1 KIF20B KCNQ5 PTPRN
NUF2 DCK SLC43A3 PRADC1 SMC2 MMP24 NCAPG PRR11 CD70 NCAM1 BARD1 E2F7 ARHGAP11A PAX6 NIPAL3 FAM111B HOXB3 SGCD PAWR EDIL3 MET SACK1D MKI67 ANLN EIF1AX
HOXB6 NDC80 DSN1 PLOD2 GABBR2 KIF4A PBK HAT1 HELLS PSMC3IP ASPM CRIP2 BUB1 CDK1 GRPR CHAF1B HOXB9 ZWINT ITGB5 ZBTB18 MLLT11 CEP55 KIF2C CAV2 NEK7
PLK2 KCNK2 PHLDA2 ARMH4 BRI3BP NTM UAP1 ERLIN1 GALNT10 TOM1L2 NCEH1 PLEKHB2 HOXC9 GSPT1 FBXO5 DDX11 SLC20A2 OXTR HERC3 KIF18A KATNAL1 SPC25 CDH4 CCNE2 NRN1
EPHB1 TOP2A AKAP6 HMMR ATP1B1 LZTS1 HOXB5 CACNG4 NRP2 RAD18 RARB SERPINE1 SPAG5 FGF2 B4GALNT1 WDHD1 SCIN NCAPH ARSJ FOXD1 CLSPN ENDOD1 STEAP3 ATAD2 LRP12
CEP128 PCNA CHRNA9 DIAPH3 PIMREG ADD2 RFLNA KRT80 ARL6IP1 CEP78 CENPE EZH2 CDC6 INHBB CHST3 TENM3 LRRFIP2 POMGNT1 TSPAN13 CAPG EMB ADAM19 CCDC85A CDH13 NCLN
IGFBP3 JPH2 GRP CASZ1 FLI1 ZWILCH FAT3 MCM4 RNF182 TMEM233 CSE1L CTC-575D19.1 DOCK3 ZNF367 PRC1 USP13 HOXC6 CDH8 PMEPA1 EXTL3 NTNG1 HOXB8 NET1 DIAPH1 SLITRK1
CDCA4 TTK PDE1C RACGAP1 WDR62 SIPA1L3 SGO1 ULBP2 SKA1 SLC7A1 ORC6 TCF19 FLRT2 PLK4 CGB8 GPC1 ATP10A IFFO2 MOK CHAF1A RFLNB TOPBP1 PTPN14 PRR5L SMC1A

Down-regulated or lower (250):
A4GALT ABCA5 ABLIM3 ACAN ACOX2 ACVR2A ADA2 ADAMTS1 ADAMTS15 ADAMTS2 ADCY9 ADGRD1 ADH5 AHR AKAP12 ALDH1A1 ALPK2 ANKH ANKRD35 APOL2 APOL3 AR ARHGAP26 ARHGEF7 ARID5A
ARID5B ASB5 ASS1 ATP2A3 ATXN1 BMP4 C1QTNF1 C1QTNF6 C1R C1RL C1S CACNA1C CALHM2 CAMK2N1 CARMIL1 CASP1 CASP4 CBX6 CCDC102A CCN3 CD9 CDC42EP4 CEBPD CEMIP CEND1
CLIP3 COL5A3 COLEC12 CPZ CRISPLD2 CRLF1 CTSC CYP1B1 CYP4V2 DAB1 DAPK2 DCN DDX3Y DENND2B DHRS3 DNALI1 DOK4 DPP4 DPYSL2 ECHDC3 EFEMP1 EHD3 EIF1AY EMILIN2 EPHB6
FAM20C FBLN1 FBLN5 FEZ1 FGD4 FGF7 FHL1 FLT1 FOXF2 FOXP2 FXYD1 FYCO1 FZD4 GAS1 GATA6 GDF6 GLRX GLUL GPR153 GRIK2 GRTP1 GSTK1 GYG2 GYPC H6PD
HBS1L HNMT HR HSD17B1 ICAM1 IFI35 IFIT1 IFIT2 IFIT3 IFITM3 IGF1R IGF2 IGFBP4 IGFBP5 IL10RB IL1R1 IL6R IRAG1 IRAK3 IRS1 ITM2C KDM5D KIF26B KLF4 KLF9
KREMEN1 LAMA4 LITAF LMOD1 LRIG3 LTBP1 LTBP4 MAB21L1 MASP1 MEDAG MEGF6 MEIS1 MID1 MLLT3 MME MN1 MOXD1 MRGPRF NATD1 NBEA NFATC4 NFIL3 NID2 NR1H3 NREP
OLFML2A ORAI3 OSMR OSR2 PALLD PARD3B PARP3 PBX1 PCBD1 PDGFRB PDPN PGM5 PITX1 PLEKHA4 PLEKHA5 PLPP3 PLSCR1 PLTP PMP22 PNRC1 PODN PPARG PPFIBP2 PPP4R4 PRKAR1B
PRKY PRSS12 PTCH1 PTGIS PYCARD QARS RAB9A RASSF2 RASSF4 RBPMS RECK RGCC RGMA RHOBTB3 RILPL2 RIPOR3 ROR1 ROR2 RPS4Y1 SERPINA3 SERPINF1 SERPING1 SESN3 SFRP1 SH3RF3
SLC12A7 SLC13A3 SLC38A4 SLC43A1 SMAD3 SMPDL3A SNED1 SNX18 SPOCK1 SPON2 SQOR STAT1 STAT5A STAT6 STEAP4 STON1 SUSD2 SVEP1 SVIL TARS3 TBC1D16 TBC1D8 TBX2 TBX4 TBX5
TGFB3 TGM2 THBS2 THSD4 THY1 TMEM119 TMTC1 TNFRSF11B TNS2 TNS3 TNXB TP53I11 TTC39C TWIST2 TYMP UBE2L6 USP53 VASH1 VDR VSIR WIPI1 ZCCHC24 ZFY ZNF423 ZNF608

Gene set: Mammalian Hbs1L Pelota Unique GSE123564 1
Study: GSE123564
